CRCGN010_HEPG2_24H:F23
Homo sapiens, Harmonizome dataset Carcinogenome Chemical Perturbation Carcinogenicity Signatures

furfural 2.42 um perturbation at 24 h in HEPG2 (Carcinogenome)

Set type: small molecule perturbation
Association: gene-small molecule perturbation associations by differential expression of gene following small molecule perturbation
Measurement: gene expression by L1000 assay

Increased expression (25):
AMDHD2, CYCS, BZW2, LCN2, DYNLT3, EPN2, CHN1, DENND2D, PPARG, EVL, DCUN1D4, CDPF1, MTERF3, KLHL21, CXCR4, GPATCH8, CARMIL1, BACE2, ZNF589, GATA3, CHMP6, KCNK1, UFM1, GPER1, EGF

Decreased expression (25):
FASTKD5, SLC5A6, TLR4, FDFT1, OXA1L, NRIP1, HMG20B, CASP7, SLC7A5, ID2, CDC20, ZW10, CD320, PCNA, SLC35F2, GLOD4, NUP93, VAT1, LDHD, MAPK13, SLC4A1AP, ST6GALNAC2, CCNB2, KLHL25, UGT2B15
